Expression In Cic Mutant Spinocerebellar Ataxia 1 Mice GSE32051
Homo sapiens, Enrichr library HDSigDB Human 2021

Study: GSE32051
Set type: gene signatures collected for Huntington's disease research
Resource: https://www.hdinhd.org/

Genes (19):
CA9, CCK, CD59, CIC, DUSP4, FABP7, FCGRT, GPR3, GPX3, HMGCS2, HSD11B1, KLK6, MFGE8, NR1D1, PER2, PER3, RPL13A, SERGEF, SPRY4
